Experiment: USF1 KD HUMAN GSE50588 CREEDSID GENE 2827 UP
Species: Homo sapiens
Database: ChEA3 benchmark signatures
Content: genes that go up after a single transcription factor is knocked out, knocked down or overexpressed (GEO study)

Genes (283):
SGSM2 TPP1 UBXN1 TECR MAGED1 RASSF6 PSMD3 BAP1 AGL FAM81A ATP6V0D1 MAST3 GLA MRPL2 SRM RPL23AP64 KLF13 F12 FBXW11 DICER1 NME4 PRR7 RGL1 SLX4IP ZNF652
DCAF7 TNFSF9 MYLIP RASA1 EID2B DYRK2 CTR9 HNRNPA1P33 NPLOC4 COQ2 NFIB IRF4 MZB1 LONP1 ZNF254 PLEKHH3 NEDD9 UGT2B17 CLCN7 FOCAD LRRK1 MED24 ZNF654 FBXW9 PTPN6
PRICKLE1 ODC1 SNF8 PAFAH1B3 SLC44A1 LAX1 PCK2 FNDC3A GSTT1 TOR4A DEF8 FOS NT5DC2 MYO1G HINT3 LRRC31 PTMS RGS16 CUTA TGM2 ETV5 CA4 FAM217B PTAFR MAP2K2
ERAP2 LRRC74BNL BCAT2 PA2G4 RTL8C NRGN AGMAT YTHDC2 RHOBTB3 AIRE XCL1 KCNH6 PITPNM1 MTFR1L APEH ENDOD1 PDIA4 PAPOLA SLCO5A1 AZIN1 LPAR5 GUCY1A1 TARS2 CEP19 RAPGEF2
NOAZFP TCL1A RPL13P5 DBNDD1 DDX51 ZFYVE26 GHDC PYCARD WASH7P KCNK1 CLIC6 PDLIM7 ZNF674 NRP1 PON2 ADORA2B CAV1 SUSD1 NELFA METTL27 ZNF395 TKFC GNPTG CST3 TUBG1
FAT1 BLK DUSP2 DDX23 NCF1C PDE4C ADA2 USP51 LILRB3 HIGD2A CITED2 MRPL38 LZTFL1 MPC1 DDIT4 CTSA RPS6KA2 LRP5L USP5 POFUT1 FFAR2 ATP11C KLK1 SLC2A1 ADM
KDM3A MCM8 SH3GLB2 RPL23 DBT SCIMP COG4 ZNF876P ST3GAL1 YY1 BCL11A RNF144A CPT2 XIST TRIB1 NUDT1 RAVER1 LINC01018 PLCB2 CPTP LGALS14 SUMF2 NHP2 LRRC20 SEPTIN7
FOXRED1 ZNF394 U2AF1L4 SMCO4 LEPROT MYO6 ENOSF1 ZFYVE19 GAPT NELFCD NFIL3 MMP7 DUSP4 PLPP3 PITRM1 PGLS PTPRCAP STAG2 STAP1 POLM RAB18 NDE1 PAXBP1 YJU2B ZYG11B
CREB1 ZNF318 GFOD1 ECHS1 GBP1 IL18 ZNF69 DIPK1A ENTPD1 WDR13 NUP54 DAAM1 GALK1 SPRY2 ALDH2 GEMIN2 NUCKS1 FKBP14 PAGR1 LMOD3 KCTD12 COL9A2 PNPT1 UGCG RFC1
LIN7A PLIN3 GRK5 TYMP INSIG2 SERTAD2 CDKN1B ZNF12 NFKB1 CHCHD10 SLC35B2 MIR155HG IMPDH2 TWSG1 METAP1 MRPS16 SERINC2 BBX RND3 KLB BLZF1 PKM TCIRG1 FASTKD4 RGS2
GMIP ADD3 UBXN6 MINDY3 EGR1 YEATS2 UBAP2 CD69 CD1D MCMDC2 EDN1 MEF2C TEX264 PRICKLE3 ABLIM1 APRT CSK LAG3 GNAI2 EOMES ISG20L2 GOLPH3L DUSP1 INIP XTBD1
ARF2P TP53BP1 JCHAIN SULT1A1 STRN4 COPA VGLL4 RWDD2A
